Gene list: Diazoxide
Species: Homo sapiens
Database: Enrichr library LINCS L1000 Chem Pert Consensus Sigs
Set type: genes differentially expressed after treatment with a drug or compound
Resource: https://maayanlab.cloud/sigcom-lincs/#/Download

Up-regulated or higher (245):
LAMA4, DLC1, RPL10, COL1A2, TNMD, PNN, SRGAP2, LIMCH1, PIEZO2, TMPRSS3, LHFPL6, ST6GAL1, MSANTD2, PRC1, BTBD3, ZWINT, MMP9, FASN, RXRA, LYPD1, REXO2, JMJD6, TGM2, RBM26, SERPINA1,
KCTD3, MMP2, MYC, FUT1, NCAPD3, INHBB, SLC4A2, WDR6, WDR26, LAMB2, SCGB2A2, TACC2, MAP4K5, LAP3, HOOK2, SPRY1, BICD1, ZNF638, TNK2, PIP, KRT14, CAP2, MEST, ZNF586, BGN,
SPP1, PPP1R14B, SCAF4, HOXC6, SRRT, RBPJ, NOTCH2, UCP2, PALMD, SMARCC2, AZGP1, SEMA3C, NOP56, TFRC, MCM10, TOMM40, SLC38A1, PCLAF, ARID1A, NR2F2, PLXNA1, PEG10, COL16A1, SEC14L1, P3H2,
DDX39A, TSPAN9, NXN, REEP1, DTL, RIN2, PDZD2, IFRD2, COL4A2, OSBPL10, VPS72, OSBPL3, ZNF83, SCGB1D2, STUB1, CENPF, C2CD5, ATP6V1B1, MYH10, SLIT2, ACTG2, DNMT1, ZBTB20, PKD2, HOXC10,
GOLGA8A, SCGB2A1, RTN1, PTGER3, ESR1, MSLN, TIMP1, PPP1R1A, CUX1, NDUFS2, TUBGCP3, AMOTL2, NPIPB3, PIEZO1, SLC20A1, LPCAT1, PLCB1, AURKB, PAFAH1B1, CXCL13, RERE, LOXL2, NKTR, NOX4, PXDN,
PRP4K, DMXL2, HDGF, COL4A1, IGHMBP2, FRMD4A, PIK3C2B, DOCK9, NR2F6, AHNAK, SLC29A1, BST2, CALML5, KIAA0232, TCAF1, NVL, CAV1, ANGPT2, IGF1, KMT2A, TENT4A, SLF2, SMC1A, STON1, FOXM1,
NELL2, DNM1L, SPON2, SMAD1, RARRES2, EIF4G1, CP, MCM3, NUSAP1, CYTL1, FEN1, TNS3, PAXIP1, ARID4B, ARHGEF10, TRIO, PCF11, RRM2, EXT1, CD14, KCTD12, MCM7, RBM6, FHOD3, LY6E,
COL3A1, CHTOP, KLK2, MACF1, TOP2A, TACC3, SERTAD2, ADGRF5, ITGAM, LEPROTL1, SMYD2, POSTN, HOXB2, IRS2, AMPH, CALR, TACSTD2, ZNF395, AKAP9, CCDC86, CA12, LUM, DHX30, GAS1, KRT18,
RRS1, WT1, MPPED2, CDC20, MGLL, C2CD2, TLN1, IPO9, DEGS1, TEAD4, FZD2, ENPEP, KANK2, NOTCH2NLA, CSAD, VPS13A, RUFY2, MAEA, KMT5B, KRT7, MYLK, NUP85, NNMT, SRM, TRIB2,
HOXB6, MAOB, RTN2, MYOF, AGRN, ACSL1, ELAC2, MGP, PLK1, KIF20A, TAGLN, VEGFA, WASF1, PHTF2, CAPN2, SAMD4A, PDGFC, ZEB1, ASPM, SIX1

Down-regulated or lower (243):
ABCB1 ACE2 ACKR3 ACYP2 ADAMTS1 ADH5 ADIRF AGA AK4 AKR1B10 AKT3 ALCAM ALDH6A1 ALDOC ANXA5 AOC1 APOC1 AREG ARPC3 ATF3 ATP10B ATP2B1 ATRAID AVPI1 B4GALT4
BAMBI BDH2 BTG2 CA2 CAPG CCNB1IP1 CCNG1 CCR7 CD27 CD48 CD52 CD83 CDKN1A CEACAM5 CEACAM6 CEACAM7 CHCHD2 CHMP5 CIB1 CLCA1 CLCA4 CLIC4 CMPK1 COMMD8 COX7A2
CPA3 CPE CRELD2 CREM CRYL1 CST3 CSTA CTH CXCL3 CXCL5 CXCL8 CYB5R4 CYBA DAD1 DAXX DDIT4 DEFA5 DEFA6 DHRS9 DIRAS3 DLK1 DMBT1 DRC9 DUOX2 E2F2
EBP ENPP4 ERGIC3 ESD ESRP1 F3 FABP1 FAM162A FAM171A1 FAS FBXL12 FCGBP FGFR3 FUCA1 GALNT12 GATA6 GATM GCA GCH1 GGH GLDC GLUD1 GLUD2 GLUL GM2A
GNG11 GNG5 GOLT1B GPM6B GPR137B GPX2 GSTM3 GSTO1 GSTZ1 HBB HERC5 HMOX1 HOPX HSBP1 HSPA2 ID1 IFITM1 IL1RN IL33R IL7R IMPA1 INSIG1 ISG20 JAM2 KCNJ15
KLF2 KLF4 KRT13 KRT20 KRT6A KRT6B KYNU LAMP3 LCK LEFTY1 LMBRD1 LY6D LYN MAL MALL MAP1LC3B MAP7 MAPK13 MAPKAPK5 MARCKS MKNK2 MLF1 MMP12 MSMO1 MT1F
MT1H MT1HL1 MT1M MUC2 MYB NDN NEBL NMB NMRK1 NPC2 NR4A1 NT5E NTRK2 OLFM4 PADI2 PCK2 PDCD10 PF4 PFDN5 PFKL PHYH PI3 PIR PLA2G2A PLAGL1
PLGRKT PRKACB PRKCH PRSS3 PSMB3 PTGER4 PTP4A1 PTX3 RAB32 RBP1 REEP5 REG1A REG3A RNASE1 RNASE6 RNF167 RPA3 RPL26L1 RPL36 RPS17 RPS4Y1 RPS5 RSL24D1 RUBCNL S100A7
S100P SAT1 SATB2 SERPINB1 SERPINB2 SERPINE2 SERPINI1 SKAP2 SKP1 SLC2A10 SLC4A4 SLC7A11 SMAP1 SPINK4 SPRR1A SPRR1B SPRR3 SRC SSR4 STX8 TENT5A TFPI THBD TKTL1 TMEM106B
TMEM38B TMEM47 TMOD1 TMPRSS4 TNFAIP3 TNFAIP6 TPD52L1 TPSAB1 TPSB2 TSPAN31 TSPYL5 TUBB2A TYRP1 UBL5 VAT1 YWHAZ ZG16 ZNF165
